Organism: Homo sapiens
Source: Enrichr library LINCS L1000 Chem Pert
Set type: genes differentially expressed after treatment with a drug or compound
Resource: https://clue.io/

Up-regulated or higher (31):
PLSCR2, PLCE1, TOX, TNFRSF11B, ARHGAP28, COL4A3, KDM4A, PRAF2, HAVCR1, IL6ST, PARD3, CEP85, CEP76, CCNC, DTNA, PAX4, NEMP1, PPIA, PPFIBP2, FAM149B1, WASHC3, ANK2, CLOCK, CPD, REEP4,
NPEPL1, CHML, NEU2, SLC29A1, RPA1, NPY

Down-regulated or lower (22):
ASH1L, APOD, MTNAP1, CRADD, PLEKHH3, RAB27A, BLK, ASGR2, PLK1, FAM13A, ADGRE5, ZNF862, BRCA2, ANAPC5, ABHD2, LAMA3, GP2, APOC4, FZD7, DPM2, TIMM17B, AOX1

Gene set: CPC012 MCF7 24H-np-002383-10.0
